Clock Arntl Nephron Diverse GSE76838 1
Mus musculus, Enrichr library RNAseq Automatic GEO Signatures Mouse

Study: GSE76838
Set type: genes differentially expressed between conditions of a GEO RNA-seq study

Up-regulated or higher (250):
Stc2, Or12j5, Serpind1, Suox, Htr1b, Efnb1, Pnrc1, Nacad, Smim3, Plod2, A930004D18Rik, Cfi, Fndc3b, Fndc10, Wasf3, Dmgdh, Vill, Mapkapk2, Ypel2, Slc2a1, Htra1, Adprh, Ptger1, Rtn1, Rec8,
Nckap5, Ocel1, Fam184a, Setd4, Il17re, Skida1, Apmap, Hoxb6, Plppr1, Etv4, Chrna1, Col6a6, Slc22a29, Ttr, Slc22a17, Slitrk1, Rnf125, Unc13c, Rdh10, Rin2, Luzp2, Tmem132a, Slc16a1, Dlgap4, Msantd3,
Ank2, Prdm5, Slc38a3, Zc2hc1c, Folh1, Arhgap26, Trim9, Magix, Slc7a12, Gstm7, Tmprss9, Ubtd2, Ikzf4, Leo1, Pygl, Thra, Ddit4l, Loxl4, Fgb, Tspan1, Npas2, Fermt1, Ssbp4, Mfsd12, Slc23a3,
Eddm3b, Lgalsl, Top3b, Slc39a5, Cr2, Rbm38, Arg2, Clpx, Lrfn3, Cgn, Pacsin3, Ppard, Ugt2b5, Slc4a5, Bcl7c, Igfn1, B4galt6, Ccl28, Agt, Fzd3, Fkbp1b, Pla2g5, Tox3, Cpn1, Camk1g,
Cry1, Slc4a9, Lingo4, Twsg1, Zfp862-ps, Rasgrp1, Gpr85, Hoxb9, Sntg2, Lingo1, Tmprss13, Pla2g7, Kng1, Cp, Klhdc8a, Cry2, Gulo, Trpm3, Ermp1, Ybx1, Ccdc170, Kcnip2, Tcf24, Gpc3, Efhd1,
Maz, Pi4k2a, Cdx4, Bhmt, Parvb, Serpina7, Cdhr2, Lrig2, Ltc4s, Prlr, Megf9, Asxl3, Erich6, Amdhd1, Pcsk2, Hoxb3, Cldn1, Cldn19, Col4a4, Slc34a2, Dtx4, Usp17lc, Scube3, Avpr1a, Chic1,
Abcc3, Foxred2, Zcwpw1, Syt17, Ggct, Fndc5, Rsph10b, Jpt2, Fgg, Ntn4, Bhmt2, Strip2, Tdg-ps, Liph, Alcam, Aqp8, Ccnjl, Apoh, Cadps2, Npnt, Pigr, Trim2, Camk2d, Rtl6, Pitx2,
Tjp3, Llgl2, Cyp2d22, Col4a3, Dcdc2a, Ildr1, Echdc3, Rab15, Apob, Osr1, Ddhd1, Hdac11, Wsb1, Ddc, Arrdc3, Sack1f, Slc10a2, Cyp7b1, Cbr1, BC089597, Slc45a3, Rhbdl2, Ppil6, Tex15, Abcb1b,
Arhgef37, Cyp2d12, Cdkn1a, Srgap3, Itga6, Ca5b, Mgat4a, Vmn1r32, Atp10b, Wipf1, Apoc3, Pgam1, Acp3, Dnah11, C130050O18Rik, Angptl3, Mical2, Tle1, Igfbp2, Palm3, Tnfaip2, Stra6l, Asb11, Cftr, Prickle1,
Amt, Gm5697, Rhbg, B3galnt1, Idi1, Prom2, Fjx1, Dsg2, Fga, Naga, Ahcyl2, Glud1, Ace2, Gria3, Fhad1, Pgm5, Ckb, Rhobtb1, Hao2, Grid1, Adamts15, Mtr, Gper1, Wdr90, Agxt2

Down-regulated or lower (250):
2010003K11Rik, 3110001I22RIK, 4833439L19Rik, Aacs, Abca13, Abcb1a, Abhd14b, Acaa1a, Acaa1b, Acadl, Acot1, Acsl3, Acy1, Acy3, Adgrg4, Ak2, Ak7, Alb, Aldh3a2, Aldh9a1, Alms1-ps2, Angptl4, Angptl7, Anks1b, Ano4,
Anxa7, Aqp11, Asl, Aspa, Aspdh, Atp8b4, Bco1, Bkgd, C2, C4b, C8a, Ca14, Cadm1, Cat, Cbr2, Ccnd1, Cd55, Ces1d, Ces1g, Ces2c, Ces2d-ps, Cfb, Chpt1, Ciart, Cisd3,
Clec1a, Cndp2, Colec11, Cpeb3, Cpne4, Cpt1a, Cpt2, Crat, Csad, Csf1r, Ct55, Ctxn3, Cyld, Cyp27a1, Cyp2a4, Cyp2a5, Cyp2e1, Cyp2j13, Cyp4a10, Cyp4a12a, Cyp4a12b, Cyp4a31, Cyp4b1, Cyp4f14, Dbp,
Degs2, Dlg2, Dnajc6, Dnase1, Eci3, Elmod3, Elovl1, Enpp1, F2, Flg, Ftcd, Gfm1, Ghr, Ghrhr, Gjb2, Gjb6, Glb1, Gm2a, Gm4952, Gm6652, Gm904, Gnmt, Gramd2b, Grina, Gsta3,
Gusb, Gys2, H2-Aa, H2-T22, H4c9, Havcr1, Hes6, Hmox1, Hpgds, Hs6st2, Hsd11b1, Htr3a, Igf2bp1, Il10rb, Il34, Insig1, Isoc2a, Kctd14, Khdrbs3, Mpp1, Klf10, Klk1b16, Klk1b22, Kyat1, Lbr,
Ldhd, Lipa, Lpcat3, Ly6f, Masp2, Mbl1, Mcm10, Mdk, Miox, Mkrn2os, Ms4a7, Mtarc1, Psap, Mtor, Mturn, Mylk3, Nab1, Nabp1, Napsa, Nat8f1, Nat8f2, Nat8f3, Nat8f7, Nceh1, Ndrg2,
Nefl, Neurog2, Nkain1, Nlrc4, Npy6r, Nr1d2, Hrg, Nt5c2, Oas1c, Odad3, Oplah, Pah, Pank1, Pank3, Paqr7, Parp3, Pde6a, Pecr, Per3, Pex11a, Ggt1, Phlda2, Phyh, Pik3c2g, Plek2,
Plin2, Plin5, Pm20d1, Pmaip1, Pop1, Ppm1j, Prkag3, Prnp, Proc, Prss8, Psen1, Psmc1, Pxmp4, Pzp2, Rab32, Reep6, Reln, Retsat, Rhoc, Rnf24, Rundc3a, Rxrg, Sap30, Scd1, Sectm1b,
Serpina1a, Serpina1b, Serpina1d, Sgk2, Slc1a2, Slc22a26, Slc22a5, Slc22a8, Gda, Slc25a20, Slc25a34, Slc25a39, Slc25a42, Slc25a48, Slc27a2, Slc2a5, Slc38a4, Slc46a3, Slc51a, Slc67a1, Slco3a1, Smcp, Smyd2, Snai3, Sod1,
Sord, Spag9, Spatc1, Sqle, Sqstm1, Srd5a2, Srxn1, Tef, Tent5a, Tlcd2, Tlcd4, Tln2, Tmem237, Tmprss4, Tmt1b, Tnfsf10, Tsku, Ttc39b, Ttll7, Ttpa, Ucp2, Ugt1a6b, Vps8, Vwa8, Wwp1
